Fluvastatin-94 mg/kg in Corn Oil-Rat-Liver-0.25d
Rattus norvegicus, Enrichr library DrugMatrix

Set type: genes differentially expressed in rat or human cells and tissues after a compound
Resource: https://ntp.niehs.nih.gov/drugmatrix/

Up-regulated or higher (294):
Alb, Psmd4, Cpt1a, Dmac1, Selenow, Lcn2, Polg2, Ptgr1, Rpl6, Mrps24, Eif2s1, Atp6v1c1, Sccpdh, Kiaa1191, Stbd1, Nit2, Apoa5, Cd63, Ddx6, Slc22a7, Rpl10, Larp7, F5, Itpa, Rps10,
Tp53i13, Psmb10, Serp1, Sdhb, Lrp1, Btf3, Plac8, Ldha, Ibsp, Ipo7, Actl6a, Msl2, Acadvl, Aldh3a2, Parl, Urah, Rps15, Uso1, Mterf4, Ccdc126, Babam2, RT1-Da, Mrps25, Asgr2, Kansl2,
Jade1, Dsp, Pmvk, RGD1565157, Rpl12, Tns1, Usp2, Pgam1, Mtch2, Atp6ap2, Tor1a, Cops9, Tmem14c, Psmd3, Phb2, Idi1, Mrpl16, C18h18orf32, Selenop, Ndufb8, Baat, Acadm, Smim14, HSD3B, Yipf1,
Fmo1, Kmt2b, Tmt1a, Ttc1, Atp1b1, Adipor2, Hmgcr, Lss, LOC679725, Uox, Ube2b, Use1, Slc22a18, Naxe, Rps6, Sf3b2, Rarres2, Sft2d1, Tmem126a, Prodh2, Stat2, Fkbp11, Pitpnb, Jun, Wdr12,
Slc37a4, Rmnd5a, Hacd2, Kansl1l, Rnf5, Pigu, Gamt, Cp, Tprg1l, Mtarc1, Polr2g, Jagn1, Ndufb11, Atp5mc3, Pxmp4, Dio1, Stmp1, Pold4, Hectd1, CES5, Khk, Sult1e1, Ahcy, Pfdn5, RGD1565889,
Tat, Slc25a30, Col18a1, Dpys, Cox14, Usp18, Orm1, Gsta2, Vps29, Atp5pb, P4ha2, Apoa2, Apoa1, Hspb8, Psma6, Dhrs1, RGD1563521, Adh1c, Pbld1, Rnh1, Plekhf1, Ppif, Vps25, Sec11a, Rps19,
Comt, Lamtor1, Mrpl17, Hprt1, Cmc1, Cul3, Acaa2, Arap1, Oas1k, Ubxn6, Slc10a1, Npc2, Ndufa5, Kgd4, Hacl1, Acad8, Btg2, Pfkfb1, Snrnp25, Tnfrsf9, Rbp1, Serping1, Trap1, Stap2, Apoe,
Nedd8, Sc5d, Psmg1, Bloc1s2, Cyb5a, Tyrobp, Mfsd2a, Atp6v1h, Npm1, Sub1, Rack1, Rheb, Gar1, Dctpp1, Csad, Eif2s2, Ammecr1l, Ephx2, Gadd45gip1, Mcee, Bola1, Serpina10, Nr1i2, Serpina3c, Cpb2,
Polr2i, Aspg, Foxa2, Cyp51, Cmbl, Msrb1, Wbp2, Cd302, Pip4p1, Mpnd, Txnip, Gsr, Creg1, Uxt, Tcp1, Bzw1, Mvd, Nupr1, Tmem97, Ftcd, Fcna, Nsdhl, Nsun2, Trir, Mrpl28,
Bsg, Trappc6a, Cisd1, Bri3, Lrp11, Eif5, Gadd45a, Ostf1, Araf, Rpl23, Enpp2, Acsl4, Vdac2, Hadhb, Rexo2, Grpel1, Pole4, Mvk, Ubl4a, Klf9, Ctss, Gys2, Msmo1, Gc, C9,
Cd1d1, Tmem50a, Ivns1abp, Ube2l6, Tmem256, Gda, Hspe1, Mrps7, Fdft1, Fcf1, Pah, Glyatl2, Hsd17b7, Marchf6, Mrpl9, Fmo5, Sertad1, Psme1, Dram2, Slc25a33, Fabp7, Dnajc15, Rab11a, Ppa1, Sert1,
Samm50, Degs1, Psma4, Tbca, Pigr, Hspa8, Pnp, RGD1564906, Fam98a, Rraga, Bet1, Abhd14b, Hsd17b2, Tmed7, Mtarc2, Coa5, Sar1b, Cdo1, Agxt2

Down-regulated or lower (306):
Haao, Herpud1, C8b, Pex13, Lhpp, Abhd2, Aldh6a1, Atp5f1c, Ankrd13c, Popdc2, Snw1, Ang, Nudt4, Gucy1b2, Gclc, Cdc50a, Map2k5, Fbp1, Tmem205, Rpl39, Tram1, Gbe1, Sod2, Rbm8a, Nme2,
Hrg, Fth1, Aifm1, Glod5, Lcat, Wsb2, Txn1, Timm10, Hibadh, Spp2, Agt, Gabarap, Hmgcs1, Slco2b1, Dpp4, Ldhal1, Acox1, Insig2, LOC120102456, Ephx1, Esd, Cdh1, Katnbl1, Itih4, Cfi,
Tsku, Abcc6, Fbxo9, Wdr83os, Swi5, Mif, Atp5f1a, Eef2, Cd74, Hsd17b10, Cth, Sod1, Fads1, Avpr1a, G0s2, Cox7b, Rnase4, Acly, Rps20, Dhtkd1, Pxmp2, Aif1, Rpl32, Hmgn1, St3gal6,
Fetub, Azgp1, Osgin1, Ran, Pabir1, Vtn, Clu, Ubqln1, Apoc1, Cideb, Akr7a3, Cdip1, Ei24, Alad, Akr1c14, Atp5mf, Mxd4, Pck1, Ndufs2, Psmb4, Sult2a1, Fbxw5, Srd5a1, Ywhag, Vegfa,
Ndufv2, Ca3, Cyp3a23-3a1, Kcna2, Tgoln2, Ctbp1, Psmb3, Ctsh, Vrk3, Etfb, P4hb, Ces1c, C2, Gckr, Lamp1, Cyp7a1, Stard10, Ninj1, Pon1, Hadh, Stac3, Lipc, Acta2, Isca2, Myd88,
Anapc5, Cyp2f4, Prph, SULT1C1, Pts, Gdi2, Gcgr, Ndufb5, Eci3, Plg, Slc25a25, Akr1a1, Acat1, Mrps33, Gnmt, Tmem150a, Mrps5, Acyp1, Os9, Fabp1, Fahd2a, Enpp3, Cyp2c6, Dstn, Hspa5,
Perp, Park7, Hmga2, Serpina3m, Rpl29, Adora3, Gstm1, Stard7, Carhsp1, Cltc, Slpi, Atp5f1d, Uqcrc2, UGT1A6, Ethe1, Asic3, Atp5mc1, Atp5po, Tpt1, Aox1, Cops6, Tm4sf4, Upb1, Cyp2e1, Glul,
Calm2, Cxcl12, Shmt2, Acp6, Pgap6, Sephs2, Gls2, Acss2, Pacc1, Gk, Arf4, Bkgd, Tmbim6, Myh9, Adtrp, Acsl1, Mgst1, Fgb, Ndufa3, Nlgn2, Mrfap1, Plbd1, Clpx, Smpd1, Dmgdh,
Hsd3b7, Asgr1, C3, Shfl, Pon2, Ece1, Ctsc, Slc16a1, Wbp1l, Ivd, Ugp2, Nr1h4, Serpina3n, Pdia3, Trim5, Oaf, Maob, Mst1, Snrpel1, Cebpa, Lgals8, Rnf130, Ugdh, Selenof, Sult1a1,
Kank1, Rybp, Prdx4, Sigmar1, Cyp2a2, Pgrmc2, Vps51, Bmp1, Gchfr, Rps11, C4bpb, Prdx1, Tacr1, Otc, Rbbp7, Nrep, Pdia4, Inhbe, Cyp1a2, Hnrnpm, Arhgef19, Kctd6, Rida, Fzd5, C13h1orf115,
Sdc2, Crot, Tmem183a, Reep6, Nr1h3, Zfp36l1, Lamp2, Rbis, Vdac3, Pecr, Klkb1, Cyp2c22, Lhfpl3, Pdia5, Cyp2c11, Bud31, Sdf4, Tmed9, Irak1, Tmem176a, Depp1, F10, Enpep, Pgrmc1, Anapc11,
Mdh2, Gclm, Gmppa, Rps17, Masp2, Tmed2, Pmpca, Cavin3, Cyp4f6, Cfl1, Hnrnpk, C1qb, Rps8, Slc27a2, Tgm2, Ctsf, G6pc1, Rpsa, Ppp1r3c, Tsc22d1, Acads, Gpbp1, Prelid1, Mpc1, Rdh7,
Nt5e, Fah, Cbs, Ugt2b15, Mrpl41, Rps3a
